Gene set: AKT3 knockdown 96h A375
Species: Homo sapiens
Database: Enrichr library L1000 Kinase and GPCR Perturbations
Set type: genes differentially expressed after knockdown, knockout, mutation or overexpression of the named gene
Resource: https://clue.io/

Up-regulated or higher (300):
LIPA, IDUA, MGP, KRTAP1-1, CASP4, MRAS, ANKH, FCN3, DBF4B, HOOK2, DSCR4, RBM39, METTL4, TRAPPC6A, LOC100506469, LINC00312, RNF103, PRODH, ME2, LINC00574, PDCD6, ABTB2, VCPIP1, ITM2B, JAK3,
ARFGEF2, DELE1, MANBA, KCNC4, NFRKB, ZBTB44, KPNA5, RANBP1, CUL4A, VPS54, CXCL6, PSMC5, CCDC30, KCNMB3, KRT17, LAMB3, RAB2A, TRIM26, CDC37L1, CHST3, ITPK1, C8ORF60, HGC6.3, TEK, GABARAPL3,
CA5A, SOBP, LOC399491, POU3F3, LRCH1, GPR75, WDTC1, KDM6B, NPFF, CACNG5, BRD7, PIGL, B4GALT7, TCF20, TNXB, C2orf42, HIF1A, SPPL2B, LINC03124, MRPS11, CEP192, BIN3-IT1, F2RL3, COQ8A, SPTB,
RYR2, ACSS3, AGTR2, MAN2A2, OVOL2, HDAC5, ADAMTS8, DECR1, RNF41, FFAR3, STX8, SRPK3, LUZP4, PLK3, POLM, P2RX3, MC5R, DEPDC5, KDM4C, LOC257152, GBX1, FBXW10B, OR2H1, FMNL1, CCR6,
KSR1, SESN1, OR6A2, OR7A10, PTGER1, PKDREJ, CAMTA2, CACNA1C, KDM3A, RPL7, KCNQ4, B3GALT4, SUGP1, CASP9, SPSB3, VPS9D1, CLCA4, CHRDL1, PBXIP1, GDF11, CCT5, MTRF1L, FGFR2, TBX2, INPP5J,
PTCD2, P2RY10, SOX1, SLC25A16, ADGRE3, SSTR5, ZNF609, LINC00652, H3C6, LINC02249, ZP2, ZC2HC1C, GNPDA1, TMEM151B, FAM215A, FGF6, TMEM74B, ZBBX, ERCC2, DHX35, FAM66D, H2BC21, ROBO4, CEACAM4, ZNF215,
IL23A, SETDB1, MC2R, XRCC6, TMPRSS4, CHPF2, ZNF10, ATN1, ICAM3, SH2B2, SLC17A6, NFS1, NOL10, IL12RB1, RNF2, GCAT, MMP24, TIMM10, TUBA8, PCDHA3, MFSD11, COG7, TIPRL, TRPA1, SIM1,
ARHGAP10, TAP2, EPM2A, RMND5B, OR12D3, PARVA, PCDHGA9, COMT, DRICH1, FZD9, ZNF460, MGC2752, PPP4R4, AVIL, LRP3, ZNF76, ATP1A3, MZF1, ODR4, PUS7L, CEP164, JUNB, ATP8B2, BCL2L14, SRCAP,
GOLGB1, MDM4, TRMT2A, OR2F1, SLC43A1, IER3IP1, TULP1, LAMC2, PTHLH, CCDC9, ECSIT, GABARAPL1, TMSB4Y, AXIN1, ZNF446, PRRC2A, ATP6AP2, SNCB, PGAP2, GCNT4, NCOA3, RPGR, PSG7, PRO2012, DYNC2H1,
ARHGEF38, CEP295, P4HTM, HIP1R, ENOSF1, ARHGAP25, DCAF8, H2BC13, MEGF6, H4C4, NUDT2, EGR1, SUPT7L, GCKR, INTS3, TAF7L, SUPT5H, TRPC2, TONSL, TNNI2, UBE4B, FCF1, A4GNT, SLC30A5, PSG4,
SLC24A1, CCDC87, CHRNA1, PEX16, BRAP, CALCOCO1, PRX, MEF2D, PGLYRP1, ZNF335, RAG2, FANCE, FLI1, NR4A3, RANBP10, BTG1, GLP2R, MAGOHB, QTMAN, SLC2A4, MYCBP2, SH2D1A, APBB3, SLC18A3, CAPZA1,
CRELD1, MYOZ3, ITFG2, BUB1B, DESI1, C2CD2, RNF122, NKX3-1, BBS7, MAPK8IP3, FLJ20712, FBXW4, WDR45, CCDC198, LILRA1, EIF3G, KLC2, BTBD7, ENGASE, MRTFA, SLC12A6, NCOR1, SERPINB10, DCLRE1A, SPART

Down-regulated or lower (300):
POMT1, GABPB1, SETD2, ADIPOR1, GAS2L1, THOC6, SMC1A, MIS18A, BMAL2, SCNN1G, TIMP1, SLC16A5, PCSK6, TFAP4, ANKS1B, B3GALT5, CSF2, ADAM3A, DCX, GDE1, DOC2B, ILF3, ATAD5, PANK3, MAPK8IP1,
SPO11, SPOCK1, FAM86C1P, RPS10, TOM1L1, SLC4A2, ZNF174, ARK2N, EIF4EBP1, SMTN, AAAS, LAT2, ZNF197, CPS1-IT1, PRKN, PYGO1, ELAC2, HSPA4, TEF, POLE, BRF1, TLX3, NUP188, SNRNP200, HYDIN,
FNDC11, DR1, KRTAP1-3, PSMB6, GTF3C5, NTRK3, HTRA2, NIN, TBL1Y, NUP54, NACA2, USP39, NUBPL, HCRTR1, IGHV5-78, SLC22A6, DEFA4, GCNT2, SLC25A31, KIF5C, AOC4P, CSF2RB, CENPO, GMEB1, PLEKHH3,
HNRNPU, GJC2, SMURF1, SHB, AZGP1, CACTIN, SMAD5, TTI2, OTUD7B, LSG1, FEV, PRPS1L1, NDUFA9, RCL1, CLPS, RND2, RBM12, OGFR, ARNT2, IFNA6, OTULINL, AGPAT5, CACNG1, RGS11, DRC3,
PTPN12, MKS1, PCNA, CCDC28B, CTCF, LSM14A, PFN1, RHOA, LOC100127886, EXT1, SDHA, CNOT8, NUP205, MED31, ZNF134, TNPO3, REG1CP, STEAP4, PPP1R3A, GABRG3, TUBGCP4, MTA2, EHMT1, HOXB3, BEND5,
PRUNE1, CPA1, RNF126P1, RPS6, MLL4, NPTX2, TBCCD1, DRD5, OXA1L, CDC20, SUOX, IKZF2, ATP6V0A2, NUP88, ADAM20, TMEM106C, GPRIN2, NCBP1, TPT1, ADCY10, SENP5, PBRM1, DDX47, LOC100131298, GJA1,
RPL7A, AURKA, RND3, NSUN5P2, PIGV, COL4A3, VDAC3, DTNB, NEUROD4, KIR3DX1, ZNF33B, UPF3B, PREX2, MEN1, ZIC4, B9D1, TUBB6, FLG, TIMELESS, NSD1, BTK, GPR135, ROCK2, KLF12, STMN3,
OR1E1, GEMIN8, IL4, TNFRSF21, GPR50, HIRIP3, EP300, LRRC42, LOC1720, ROS1, TMEM80, PHLDB1, SUV39H2, KRT37, TK1, IGFBP7, PWP2, PCDHGA11, STAMBPL1, HMGCS1, LIM2, PAK6, CSTF2, MAP6D1, NF2,
PSMD7, MVD, LIMD1, CDKL5, ENDOU, GTSE1, MCM2, COTL1, RASAL2, KRT35, OPRM1, ADAM17, HMGB1, ANKMY1, ASTE1, PTPN3, SNX24, GRIN2D, ATP5MG, RCE1, CHRNB3, ACIN1, RBMS2, PDLIM4, SETD4,
ATP13A3, ODF1, PIMREG, AKIRIN2-AS1, MCM10, UNC5C, LINC00837, LDHAL6B, CNGB3, PMS2P1, F12, KRTAP4-7, ELF2, GJB3, KLF8, RPL39L, ZNF22, PARP1, STYXL1, DNM1, CENPS, TMSB15A, MAPK8, ASAP3, PLA2G4A,
IL12A, QRICH1, OBP2A, AVL9, NUP85, SRSF1, ZNF41, CHAF1A, FOSL1, ZNF586, UBE3A, DPYSL4, DELEC1, COG2, RFC3, CRHR2, RBMY2FP, DEGS1, MEOX2, ASIC1, MED16, CDT1, TRPC3, PIK3C2G, UCK2,
NECTIN1, MCPH1, IGF1R, HNRNPA3P1, ZMIZ1, TOP3A, RFC1, CPLX2, AKAP5, TGFA, USP49, KIDINS220, GLRA1, YKT6, ERMP1, RREB1, HJURP, NOX3, MMADHC, DNM2, PLCE1, DUSP3, COL6A2, ZCCHC4, PNLIPRP1
